Organism: Homo sapiens
Source: Enrichr library RNAseq Automatic GEO Signatures Human
Set type: genes differentially expressed between conditions of a GEO RNA-seq study

Up-regulated or higher (250):
A1BG, A1CF, ABAT, ABCC6P1, ABCG8, ACAA1, ACADSB, ACAT1, ACBD4, ACOX2, ACSM2A, ACSM2B, ACY1, ADCY1, ADH1A, ADH1C, ADH4, ADH6, ADI1, AFM, AFMID, AGXT, AGXT2, AHSG, AIG1,
AKR1A1, AKR1C4, ALDH7A1, ALDH8A1, AMBP, ANG, ANGPTL3, ANPEP, ANXA10, AOX1, APCS, APOA2, APOA5, APOB, APOC1, APOC3, APOC4, ARSD, ASGR1, ASGR2, ASL, ATF5, AZGP1, BDH1, BHMT,
BPHL, C1RL, C1S, C2, C4BPA, C4BPB, C5, C6, C8A, C8B, C8G, C9, CACFD1, CDH2, CERS2, CES2, CFB, CFH, CFHR2, CFHR5, CFI, CIAO2A, CIDEB, CLYBL, CMBL,
CP, CPB2, CPN1, CPN2, CPS1, CRYL1, CYB5A, CYP27A1, CYP2A6, CYP2C8, CYP2E1, CYP3A4, CYP4A11, CYP4F11, CYP4F2, CYP4V2, DCAF11, DCXR, DHODH, DHTKD1, DMGDH, DNMT3L, DPYS, EBP, ECHDC2,
ECI2, EHHADH, ENTPD5, EPHX2, ESPN, ETNK2, F11, F2, F5, F9, FBP1, FGFR4, FMO3, FUOM, GALE, GALT, GAMT, GATM, GC, GCKR, GJB1, GLUD1, GLYATL1, GLYCTK, GOLT1A,
GOT1, GRHPR, GSTA1, HAAO, HABP2, HAGH, HAO1, HJV, HMGCL, HNF1A, HPD, HPN, HPX, HRG, HSD11B1, HSD17B6, HYAL1, IL17RC, ITIH1, ITIH2, ITIH3, ITIH4, IVD, KHK, KLC4,
KLKB1, KNG1, KRT8, LCAT, LDHD, LLGL2, MASP2, MAT1A, MGAT4B, MIA2, MPC2, MSRB1, MST1, MTARC2, MTHFS, NADK2, NIPSNAP1, NR1H4, NR1I3, OAF, OGDHL, ORM2, PAH, PBLD, PCK2,
PCSK6, PDZK1, PEBP1, PGRMC1, PHYH, PIPOX, PLA2G12B, PLG, PNPO, PON1, PON3, PPARA, PRAP1, PROC, PTGR1, PTP4A1, PXMP2, RBP4, RBP5, RDH16, REEP6, RGN, RIDA, RORC, RP5-966M1.6,
RTKN, SARDH, SCP2, SDC1, SEC11C, SEC14L2, SEMA4G, SEPHS2, SERPINA1, SERPINA10, SERPINA11, SERPINA3, SERPINA4, SERPINA7, SERPINC1, SERPINF2, SFXN1, SFXN5, SHMT2, SIGMAR1, SLC10A1, SLC17A9, SLC22A1, SLC22A7, SLC25A13,
SLC25A42, SLC27A2, SLC27A5, SLC37A4, SLC39A5, SLC41A2, SLC43A1, SLC47A1, SNTB1, SORD, SPRYD4, ST6GAL1, STARD10, TCEA3, TFR2, TM4SF4, TMEM176A, TMEM176B, TMPRSS6, TTC38, UGT1A4, UGT2B7, UPB1, VTN, XBP1

Down-regulated or lower (250):
HOXA7, LDHB, RTN3, SERPINH1, ADAMTS2, PARVA, SPECC1, MCAM, COL6A2, DCLK1, G6PD, PMEPA1, CD248, HOXB3, TMEM43, FSTL1, ITIH5, BLVRA, PNMA1, CYTH3, COL1A2, MTURN, GAS7, ESAM, PKM,
MYO1C, LAMC1, TAX1BP3, TUBA1A, RTL8C, BNIP3L, NRN1, SH3KBP1, GNG11, CDC42EP2, ITGB1BP1, COL12A1, TRIP10, HOXC8, ADGRL4, KIRREL1, ATP2B4, MRAS, PRRX1, TIMP2, SLC6A8, DHDDS, DBN1, EFEMP2, FSTL3,
ATP1B3, VWF, COL4A2, EHD2, LIPE, HSPB6, GNG2, TLN2, TKT, MAP7D1, TMEM184B, MYZAP, RHOA, TPGS2, COL5A1, PRKCD, LGALS3, ELMOD3, HOXC10, CAV1, DPT, TSPAN14, RNASE1, SORBS1, TLN1,
HOXC6, SLC44A2, TMEM164, TGFBR3, ITGA7, TGFBR2, SYN2, ACVRL1, EBF1, SESTD1, CLMP, AOC3, FADS3, SLC66A1LP, CD36, MAPRE1, ASPH, STAT5A, LVRN, LAIR1, PTPRM, DAB2, CPNE2, TNXB, LAMA4,
MXRA8, OSBPL1A, FBLN2, PEA15, ROBO4, VLDLR, MAPK3, ITGB5, GSTP1, MMRN2, ANXA2, SLC1A5, ADIPOQ, NBL1, CRYAB, LOXL2, ADCY3, SH3GLB1, MMP14, SNCG, ADGRL1, TPM4, CYB5R3, IQGAP1, PALM,
SELENON, HK1, TP53I11, SLIT3, MMP2, FKBP9, CRIM1, AIFM2, TSPAN15, PACS1, RP1-302G2.5, PML, SPARCL1, PECAM1, NTRK2, TINAGL1, CIDEC, ZEB2, CD44, OSBPL5, MFGE8, LZTS2, YWHAZ, CAVIN1, S100A11,
KCTD12, NOTCH3, AQP7, NPR1, COL6A1, FLNA, MXRA7, ANXA1, PTGER3, ANXA5, CHMP3, MYL9, MMD, ARHGEF6, COL15A1, CYBRD1, HDAC7, KCTD10, SEMA3G, FHL1, CD34, DDR2, LIMCH1, ZBTB47, IGFBP5,
YAP1, PLXND1, EN1, FGFR1, CDH5, LSP1, EPB41L2, VIM, GSN, FBN1, COL6A3, PLVAP, PLEKHO2, ADGRA2, DIPK2B, JCAD, TNS1, CAPNS1, FMOD, COL5A2, ZBTB4, MSRB3, CRTAP, RBMS2, CCDC80,
S100A6, CHRDL1, GASK1B, PHLDB1, PRKAR2B, MPZL1, KCNIP2, TCF4, PMP22, MAP4, PLIN4, VSIR, IMPDH1, LPL, PPARG, EPB41L3, SFXN3, LIMA1, BTNL9, PAM, PNPLA2, SNN, LEP, HOXC9, RHOQ,
SPARC, METRNL, CD300LG, AHNAK, OXCT1, ASAH1, LOX, CFD, CELF2, FABP4, PDGFRB, NAV1, FZD4, SEPTIN11, TRARG1, ALDOA, TIMP3, ANGPTL2, APOD, IRX2, COL4A1, HSPG2, DPYSL3, NDN, LRP10

Set: Subcutaneous Fat Obtained Obese GSE83322 1
Study: GSE83322
